Organism: Homo sapiens
Source: Harmonizome dataset Tahoe Therapeutics Tahoe 100M Perturbation Atlas
Set type: drug perturbation
Association: gene-drug perturbation associations by differential expression of gene following drug perturbation
Measurement: gene expression by RNA-seq

Increased expression (100):
- BIRC3 (baculoviral IAP repeat containing 3)
- ZBTB20 (zinc finger and BTB domain containing 20)
- ALDH1A1 (aldehyde dehydrogenase 1 family member A1)
- GAPDH (glyceraldehyde-3-phosphate dehydrogenase)
- NCEH1 (neutral cholesterol ester hydrolase 1)
- TXNRD1 (thioredoxin reductase 1)
- VMP1 (vacuole membrane protein 1)
- KIF5B (kinesin family member 5B)
- KDM3A (lysine demethylase 3A)
- NIPBL (NIPBL cohesin loading factor)
- CPOX (coproporphyrinogen oxidase)
- XPO1 (exportin 1)
- NEK7 (NIMA related kinase 7)
- EEF2 (eukaryotic translation elongation factor 2)
- FBXL20 (F-box and leucine rich repeat protein 20)
- KLHL24 (kelch like family member 24)
- AKT3 (AKT serine/threonine kinase 3)
- CXADR (CXADR cell adhesion molecule)
- BCAS3 (BCAS3 microtubule associated cell migration factor)
- BIRC6 (baculoviral IAP repeat containing 6)
- OGA (O-GlcNAcase)
- PRKCI (protein kinase C iota)
- MED13L (mediator complex subunit 13L)
- EXOC6B (exocyst complex component 6B)
- RB1CC1 (RB1 inducible coiled-coil 1)
- ITGB1 (integrin subunit beta 1)
- SEMA3C (semaphorin 3C)
- VIM (vimentin)
- CEP192 (centrosomal protein 192)
- PIK3CA (phosphatidylinositol-4,5-bisphosphate 3-kinase catalytic subunit alpha)
- NCOR1 (nuclear receptor corepressor 1)
- SLC2A3 (solute carrier family 2 member 3)
- TFDP2 (transcription factor Dp-2)
- EIF4A2 (eukaryotic translation initiation factor 4A2)
- TMEM123 (transmembrane protein 123)
- HNRNPU (heterogeneous nuclear ribonucleoprotein U)
- POLR2A (RNA polymerase II subunit A)
- PABPC1 (poly(A) binding protein cytoplasmic 1)
- MATR3 (matrin 3)
- PDK4 (pyruvate dehydrogenase kinase 4)
- IL6ST (interleukin 6 cytokine family signal transducer)
- NCOA1 (nuclear receptor coactivator 1)
- SPAG9 (sperm associated antigen 9)
- PCM1 (pericentriolar material 1)
- ADAM17 (ADAM metallopeptidase domain 17)
- MDM2 (MDM2 proto-oncogene)
- SQSTM1 (sequestosome 1)
- HNRNPA1 (heterogeneous nuclear ribonucleoprotein A1)
- MBNL1 (muscleblind like splicing regulator 1)
- PPP2R2A (protein phosphatase 2 regulatory subunit Balpha)
- THOC1 (THO complex subunit 1)
- PPP4R1 (protein phosphatase 4 regulatory subunit 1)
- SMCHD1 (structural maintenance of chromosomes flexible hinge domain containing 1)
- PRKDC (protein kinase, DNA-activated, catalytic subunit)
- EEF1A1 (eukaryotic translation elongation factor 1 alpha 1)
- LMO7 (LIM domain 7)
- ZFR (zinc finger RNA binding protein)
- ACTR2 (actin related protein 2)
- GNAI1 (G protein subunit alpha i1)
- DHX36 (DEAH-box helicase 36)
- TAOK1 (TAO kinase 1)
- PJA2 (praja ring finger ubiquitin ligase 2)
- AKAP9 (A-kinase anchoring protein 9)
- COG5 (component of oligomeric golgi complex 5)
- CDK19 (cyclin dependent kinase 19)
- OXR1 (oxidation resistance 1)
- PPP2R5E (protein phosphatase 2 regulatory subunit B'epsilon)
- BBX (BBX high mobility group box domain containing)
- ANKIB1 (ankyrin repeat and IBR domain containing 1)
- CEP95 (centrosomal protein 95)
- EIF1 (eukaryotic translation initiation factor 1)
- CALM2 (calmodulin 2)
- CNOT2 (CCR4-NOT transcription complex subunit 2)
- MON2 (MON2 regulator of endosome-to-Golgi trafficking)
- NFAT5 (nuclear factor of activated T cells 5)
- KIF1B (kinesin family member 1B)
- SBF2 (SET binding factor 2)
- TAX1BP1 (Tax1 binding protein 1)
- FBXO11 (F-box protein 11)
- PHIP (PHIP subunit of CUL4-Ring ligase complex)
- EIF4B (eukaryotic translation initiation factor 4B)
- CKAP5 (cytoskeleton associated protein 5)
- ECT2 (epithelial cell transforming 2)
- CHD1 (chromodomain helicase DNA binding protein 1)
- SF3B2 (splicing factor 3b subunit 2)
- EPRS1 (glutamyl-prolyl-tRNA synthetase 1)
- LMAN1 (lectin, mannose binding 1)
- HLTF (helicase like transcription factor)
- TNPO1 (transportin 1)
- PUM2 (pumilio RNA binding family member 2)
- PHC3 (polyhomeotic homolog 3)
- STAG2 (STAG2 cohesin complex component)
- TIPARP (TCDD inducible poly(ADP-ribose) polymerase)
- MLLT10 (MLLT10 histone lysine methyltransferase DOT1L cofactor)
- USP15 (ubiquitin specific peptidase 15)
- EPS15 (epidermal growth factor receptor pathway substrate 15)
- TEAD1 (TEA domain transcription factor 1)
- RALGAPA1 (Ral GTPase activating protein catalytic subunit alpha 1)
- ARL6IP1 (ARL6 interacting reticulophagy regulator 1)
- PPP3R1 (protein phosphatase 3 regulatory subunit B, alpha)

Decreased expression (100):
NLGN1 TMSB10 SCD HSP90AA1 HMGA2 EHBP1 PDE4D RPL35A RPS12 RAB7A RPL37A EGR1 ASPH PTMA LRRTM4 ROBO2 ZNF804A PCDH7 TAS2R14 TPI1 ACTG1 FTL IMMP2L AGAP1 TUBA1B
TPT1 ERO1A NEBL BCHE NHSL1 ADIPOR2 ENO1 PITPNC1 NAP1L1 YAP1 SLC38A2 EDARADD RPL9 RRM2 RPL12 SLC7A11 CSMD3 VTI1A PRDX1 INTS6 MYL12B DTNA CALR BABAM2 GCG
TUBA1C NABP1 SMC4 RPS3 SERPINB2 VDAC1 DDIT3 CMIP MTAP RPL31 SEMA3A MSRB3 LRRC23 XPOT P3H2 MTHFD1L NR5A2 MYL12A HSPE1 CUBN HDAC9 RPL36 LDHA RPS27A KCNQ5
ANKS1B RPS19 PGK1 RPS8 COMMD10 FADS2 NAV3 RPS14 RPL37 RPS25 RPS29 KDM4C TRA2B CUX1 PMEPA1 RPS17 NUP98 PSMA7 TFPI UNC13A COL5A2 UQCRB RBMS3 TIMP2 ATRX

Set: Resveratrol_A-427
Resveratrol perturbation in A-427 cell line (Tahoe Therapeutics)
